Gene list: BRD-K87737963_CYT387_HS578T_3_h_3.33_um
Species: Homo sapiens
Database: Harmonizome dataset LINCS L1000 CMAP Signatures of Differentially Expressed Genes for Small Molecules
Set type: small molecule perturbation
Association: gene-small molecule associations by differential expression of gene following small molecule perturbation
Measurement: gene expression by L1000 assay

Increased expression (27):
- ACP6 (acid phosphatase 6, lysophosphatidic)
- ARF3 (ARF GTPase 3)
- ARPP19 (cAMP regulated phosphoprotein 19)
- ATP2B4 (ATPase plasma membrane Ca2+ transporting 4)
- DDIT4 (DNA damage inducible transcript 4)
- DSG2 (desmoglein 2)
- EFNB2 (ephrin B2)
- EPN2 (epsin 2)
- HOPX (HOP homeobox)
- IFI6 (interferon alpha inducible protein 6)
- LPAR2 (lysophosphatidic acid receptor 2)
- LYN (LYN proto-oncogene, Src family tyrosine kinase)
- ME1 (malic enzyme 1)
- MSMB (microseminoprotein beta)
- NRGN (neurogranin)
- NRP1 (neuropilin 1)
- PECR (peroxisomal trans-2-enoyl-CoA reductase)
- PGC (progastricsin)
- PLCB1 (phospholipase C beta 1)
- PLTP (phospholipid transfer protein)
- PRKCB (protein kinase C beta)
- RNASE1 (ribonuclease A family member 1, pancreatic)
- SEL1L3 (SEL1L family member 3)
- SFTPA2 (surfactant protein A2)
- SFTPB (surfactant protein B)
- STX1A (syntaxin 1A)
- TSC22D1 (TSC22 domain family member 1)

Decreased expression (60):
- EIF5A (eukaryotic translation initiation factor 5A)
- DUSP5 (dual specificity phosphatase 5)
- GADD45A (growth arrest and DNA damage inducible alpha)
- RARRES2 (retinoic acid receptor responder 2)
- CELF2 (CUGBP Elav-like family member 2)
- CAMK2N1 (calcium/calmodulin dependent protein kinase II inhibitor 1)
- TRIM29 (tripartite motif containing 29)
- PTX3 (pentraxin 3)
- INHBA (inhibin subunit beta A)
- CLIC3 (CLIC family member 3)
- ABLIM1 (actin binding LIM protein 1)
- IL32 (interleukin 32)
- COL10A1 (collagen type X alpha 1 chain)
- CCL2 (C-C motif chemokine ligand 2)
- SFRP4 (secreted frizzled related protein 4)
- CD24 (CD24 molecule)
- MAFF (MAF bZIP transcription factor F)
- CCN2 (cellular communication network factor 2)
- DEPP1 (DEPP autophagy regulator 1)
- IRS2 (insulin receptor substrate 2)
- PPL (periplakin)
- THBS1 (thrombospondin 1)
- SULF1 (sulfatase 1)
- GARRE1 (granule associated Rac and RHOG effector 1)
- COMP (cartilage oligomeric matrix protein)
- CITED2 (Cbp/p300 interacting transactivator with ED-rich tail 2)
- FILIP1L (filamin A interacting protein 1 like)
- CCN1 (cellular communication network factor 1)
- MAN1A1 (mannosidase alpha class 1A member 1)
- PRKCH (protein kinase C eta)
- ARID5B (AT-rich interaction domain 5B)
- GADD45B (growth arrest and DNA damage inducible beta)
- GCH1 (GTP cyclohydrolase 1)
- IGL (immunoglobulin lambda locus)
- ID3 (inhibitor of DNA binding 3)
- CEACAM7 (CEA cell adhesion molecule 7)
- HSPA2 (heat shock protein family A (Hsp70) member 2)
- DSP (desmoplakin)
- COL11A1 (collagen type XI alpha 1 chain)
- HOXC6 (homeobox C6)
- AEBP1 (AE binding protein 1)
- BGN (biglycan)
- VCAN (versican)
- MFAP5 (microfibril associated protein 5)
- EFHD1 (EF-hand domain family member D1)
- JCHAIN (joining chain of multimeric IgA and IgM)
- THBS2 (thrombospondin 2)
- TNFRSF11B (TNF receptor superfamily member 11b)
- SLC19A2 (solute carrier family 19 member 2)
- TNFAIP3 (TNF alpha induced protein 3)
- ADM (adrenomedullin)
- 1060P11.3
- PELI1 (pellino E3 ubiquitin protein ligase 1)
- EDN1 (endothelin 1)
- CLTB (clathrin light chain B)
- FZD7 (frizzled class receptor 7)
- DCN (decorin)
- LUM (lumican)
- BAMBI (BMP and activin membrane bound inhibitor)
- SGK1 (serum/glucocorticoid regulated kinase 1)
